CPC007 HT29 24H-azathioprine-10.0
Homo sapiens, Enrichr library LINCS L1000 Chem Pert

Set type: genes differentially expressed after treatment with a drug or compound
Resource: https://clue.io/

Up-regulated or higher (58):
- ABR (ABR activator of RhoGEF and GTPase)
- ACAT2 (acetyl-CoA acetyltransferase 2)
- ACTL7A (actin like 7A)
- AFF1 (ALF transcription elongation factor 1)
- ALG12 (ALG12 alpha-1,6-mannosyltransferase)
- APBA3 (amyloid beta precursor protein binding family A member 3)
- ARL3 (ARF like GTPase 3)
- ASAP2 (ArfGAP with SH3 domain, ankyrin repeat and PH domain 2)
- ASMT (acetylserotonin O-methyltransferase)
- ATP6V0E2 (ATPase H+ transporting V0 subunit e2)
- BECN1 (beclin 1)
- BIN3-IT1 (BIN3 intronic transcript 1)
- BMP7 (bone morphogenetic protein 7)
- C5 (complement C5)
- CA4 (carbonic anhydrase 4)
- CALCRL (calcitonin receptor like receptor)
- CALY (calcyon neuron specific vesicular protein)
- CAPRIN1 (cell cycle associated protein 1)
- CARD10 (caspase recruitment domain family member 10)
- CAST (calpastatin)
- CCL25 (C-C motif chemokine ligand 25)
- CDC14A (cell division cycle 14A)
- CDH3 (cadherin 3)
- CDHR1 (cadherin related family member 1)
- CHN2 (chimerin 2)
- CPS1 (carbamoyl-phosphate synthase 1)
- DBI (diazepam binding inhibitor, acyl-CoA binding protein)
- DCAF11 (DDB1 and CUL4 associated factor 11)
- DCHS2 (dachsous cadherin-related 2)
- DKFZP434A062 (uncharacterized LOC26102)
- DTNA (dystrobrevin alpha)
- EMCN (endomucin)
- EPN2 (epsin 2)
- ERLIN1 (ER lipid raft associated 1)
- FDFT1 (farnesyl-diphosphate farnesyltransferase 1)
- FOXC2 (forkhead box C2)
- GCAT (glycine C-acetyltransferase)
- GFRA3 (GDNF family receptor alpha 3)
- GNAI2 (G protein subunit alpha i2)
- GUF1 (GTP binding elongation factor GUF1)
- GYS1 (glycogen synthase 1)
- HAVCR1 (hepatitis A virus cellular receptor 1)
- HIGD1B (HIG1 hypoxia inducible domain family member 1B)
- INTS9 (integrator complex subunit 9)
- KIAA0753 (KIAA0753)
- KRT4 (keratin 4)
- NCR1 (natural cytotoxicity triggering receptor 1)
- NOS3 (nitric oxide synthase 3)
- PGAM1 (phosphoglycerate mutase 1)
- POLD4 (DNA polymerase delta 4, accessory subunit)
- PPP1R17 (protein phosphatase 1 regulatory subunit 17)
- PRKAR1B (protein kinase cAMP-dependent type I regulatory subunit beta)
- PTPN21 (protein tyrosine phosphatase non-receptor type 21)
- RAC2 (Rac family small GTPase 2)
- SPATA6 (spermatogenesis associated 6)
- TAPBPL (TAP binding protein like)
- TLR5 (toll like receptor 5)
- VAV3 (vav guanine nucleotide exchange factor 3)

Down-regulated or lower (51):
SESN1 ATP2A3 NRSN2 ITGA8 PTK2B ADRA1A TIAM1 ADO BRCA2 PTPRF C6orf62 CCNH APOC4 ZNF783 NRF1 ATP9A QTGAL ABCA1 ZNF787 PMS2P3 ADAP1 MROH9 BPESC1 FKBP4 ZNF79
CR2 CREBL2 ZNHIT6 CAPZA2 CDC14B KSR1 LRFN4 OR2W1 CCDC186 CNPPD1 CHD3 LOC644450 FBN1 SMYD3 NCK2 ERP44 BMP2K APMAP TMEM161A ASGR2 NUP133 ZNHIT3 CBFA2T2 PLCB3 DNAI2
ZNHIT2
